# CPC014 HA1E 6H-s2001-10.0

Organism: Homo sapiens
Source: Enrichr library LINCS L1000 Chem Pert
Set type: genes differentially expressed after treatment with a drug or compound
Resource: https://clue.io/

Up-regulated or higher (93):
- COCH (cochlin)
- SRPK3 (SRSF protein kinase 3)
- ABI2 (abl interactor 2)
- EDA (ectodysplasin A)
- PLXNA1 (plexin A1)
- ITCH (itchy E3 ubiquitin protein ligase)
- STX1A (syntaxin 1A)
- SLC27A3 (solute carrier family 27 member 3)
- RNASEH2A (ribonuclease H2 subunit A)
- GDI2 (GDP dissociation inhibitor 2)
- C5 (complement C5)
- GRN (granulin precursor)
- DCK (deoxycytidine kinase)
- SLC30A10 (solute carrier family 30 member 10)
- PLXDC1 (plexin domain containing 1)
- PODNL1 (podocan like 1)
- PLXNB1 (plexin B1)
- DNTTIP2 (deoxynucleotidyltransferase terminal interacting protein 2)
- PLSCR2 (phospholipid scramblase 2)
- SPINK2 (serine peptidase inhibitor Kazal type 2)
- HLA-DRA (major histocompatibility complex, class II, DR alpha)
- SQLE (squalene epoxidase)
- ATP2C1 (ATPase secretory pathway Ca2+ transporting 1)
- CTR9 (CTR9 component of Paf1/RNA polymerase II complex)
- RPA1 (replication protein A1)
- GABBR2 (gamma-aminobutyric acid type B receptor subunit 2)
- ACTG1 (actin gamma 1)
- POLR3F (RNA polymerase III subunit F)
- CTF1 (cardiotrophin 1)
- PRX (periaxin)
- ERAL1 (Era like 12S mitochondrial rRNA chaperone 1)
- PPP1R14B (protein phosphatase 1 regulatory inhibitor subunit 14B)
- ADH5 (alcohol dehydrogenase 5 (class III), chi polypeptide)
- RIMS2 (regulating synaptic membrane exocytosis 2)
- GTF2H3 (general transcription factor IIH subunit 3)
- MTF2 (metal response element binding transcription factor 2)
- ATP6V1D (ATPase H+ transporting V1 subunit D)
- CDC14B (cell division cycle 14B)
- CAT (catalase)
- GLIPR1 (GLI pathogenesis related 1)
- SPPL2B (signal peptide peptidase like 2B)
- FLJ42627 (uncharacterized LOC645644)
- EPB41L1 (erythrocyte membrane protein band 4.1 like 1)
- PLEKHH3 (pleckstrin homology, MyTH4 and FERM domain containing H3)
- SLC29A1 (solute carrier family 29 member 1 (Augustine blood group))
- PLP1 (proteolipid protein 1)
- SLC38A7 (solute carrier family 38 member 7)
- FLAD1 (flavin adenine dinucleotide synthetase 1)
- SERPINB13 (serpin family B member 13)
- HMGCS1 (3-hydroxy-3-methylglutaryl-CoA synthase 1)
- PLS3 (plastin 3)
- EIF4B (eukaryotic translation initiation factor 4B)
- VCAN (versican)
- KCND3 (potassium voltage-gated channel subfamily D member 3)
- BIRC2 (baculoviral IAP repeat containing 2)
- AAK1 (AP2 associated kinase 1)
- ARHGAP35 (Rho GTPase activating protein 35)
- SERPINB3 (serpin family B member 3)
- SRC (SRC proto-oncogene, non-receptor tyrosine kinase)
- CASC3 (CASC3 exon junction complex subunit)
- SSTR3 (somatostatin receptor 3)
- RREB1 (ras responsive element binding protein 1)
- AK2 (adenylate kinase 2)
- TCP11L1 (t-complex 11 like 1)
- RAB11FIP2 (RAB11 family interacting protein 2)
- ACRV1 (acrosomal vesicle protein 1)
- NPHP4 (nephrocystin 4)
- AGL (amylo-alpha-1,6-glucosidase and 4-alpha-glucanotransferase)
- ENPP1 (ectonucleotide pyrophosphatase/phosphodiesterase 1)
- SLC22A1 (solute carrier family 22 member 1)
- RFPL2 (ret finger protein like 2)
- DNAH9 (dynein axonemal heavy chain 9)
- MNAT1 (MNAT1 component of CDK activating kinase)
- AASS (aminoadipate-semialdehyde synthase)
- TIMELESS (timeless circadian regulator)
- SIKE1 (suppressor of IKBKE 1)
- CTAG2 (cancer/testis antigen 2)
- PODXL (podocalyxin like)
- UTP14A (UTP14A small subunit processome component)
- SLC38A6 (solute carrier family 38 member 6)
- ANAPC5 (anaphase promoting complex subunit 5)
- PTMA (prothymosin alpha)
- TMEM230 (transmembrane protein 230)
- PLVAP (plasmalemma vesicle associated protein)
- ARSL (arylsulfatase L)
- GRID2 (glutamate ionotropic receptor delta type subunit 2)
- TM9SF3 (transmembrane 9 superfamily member 3)
- BHMT2 (betaine--homocysteine S-methyltransferase 2)
- ARTN (artemin)
- EPHA3 (EPH receptor A3)
- LAGE3 (L antigen family member 3)
- SOD2 (superoxide dismutase 2)
- HTR3A (5-hydroxytryptamine receptor 3A)

Down-regulated or lower (39):
AAGAB, ACTL7A, ADCK2, ARL4C, ATP2A3, BABAM2, BBS7, BLOC1S1, CALY, CCDC25, CETN3, CHD7, DAG1, DECR2, DHX29, DKC1, DNAJC9, EIF4E2, FAM50A, HESX1, HMBS, IDUA, IFT81, IL12A, IL13RA1,
IMPG1, ITGA2B, JAK3, MPP3, NRF1, NRP1, OR10J1, PHAF1, PPP2R5D, RGS10, ST8SIA3, TBP, TM9SF1, YME1L1
